Set: Berbamine_NCI-H2347
Species: Homo sapiens
Database: Harmonizome dataset Tahoe Therapeutics Tahoe 100M Perturbation Atlas
Description: Berbamine perturbation in NCI-H2347 cell line (Tahoe Therapeutics)
Set type: drug perturbation
Association: gene-drug perturbation associations by differential expression of gene following drug perturbation
Measurement: gene expression by RNA-seq

Increased expression (100):
HSP90B1, NDRG1, FNDC3B, GRB10, PTMA, TMSB10, MYH9, LAMB3, FAM13A, PLEC, ABTB2, ZFAND3, FLNB, HLA-B, DYRK1A, RNF145, DSCAM, RBM39, HNRNPH1, GBE1, PTK2, KMT2E, ZSWIM6, SAMD4A, RBM25,
NAV2, SETD5, PDLIM5, COPA, TSC22D2, UBR5, ZNF292, VEGFA, PRRC2C, TRIO, RPL35A, CCNL1, P4HB, NUCKS1, HNRNPA2B1, UBC, PGK1, HELZ, ENO2, GPBP1, HNRNPA1, YTHDC1, MARCHF6, SEC23A, HNRNPC,
HNRNPDL, GFPT1, ARID4B, RCOR1, PPARD, SMAD3, ANKRD17, TUFT1, GOLGA4, SPAG9, LIMCH1, PLAU, CD109, CALR, TMED9, ANKRD11, AKAP13, MDM2, SREK1, SLC2A1, FNIP1, NAMPT, UBR4, EIF1, CDC73,
LPP, KRT7, ACTG1, TENT2, CERT1, TRA2B, NKTR, CCNY, KDM3A, OGA, KDM6A, PPP6R3, HSPA8, ANKHD1, RABGEF1, SEC24D, VMP1, ACBD3, MICAL3, PTPRJ, PPP1R15A, RLF, KMT2C, LUC7L3, PDIA4

Decreased expression (100):
- ITGA2 (integrin subunit alpha 2)
- IGFBP3 (insulin like growth factor binding protein 3)
- GAPDH (glyceraldehyde-3-phosphate dehydrogenase)
- S100A6 (S100 calcium binding protein A6)
- FTH1 (ferritin heavy chain 1)
- ENO1 (enolase 1)
- DSPP (dentin sialophosphoprotein)
- TMSB4X (thymosin beta 4 X-linked)
- LMO7 (LIM domain 7)
- RPLP1 (ribosomal protein lateral stalk subunit P1)
- IFI27 (interferon alpha inducible protein 27)
- S100A10 (S100 calcium binding protein A10)
- ERO1A (endoplasmic reticulum oxidoreductase 1 alpha)
- SCD (stearoyl-CoA desaturase)
- MAP1B (microtubule associated protein 1B)
- TXNRD1 (thioredoxin reductase 1)
- SERPINB1 (serpin family B member 1)
- IFIT3 (interferon induced protein with tetratricopeptide repeats 3)
- HSPA5 (heat shock protein family A (Hsp70) member 5)
- LDHA (lactate dehydrogenase A)
- FBXO32 (F-box protein 32)
- RPS6 (ribosomal protein S6)
- ERRFI1 (ERBB receptor feedback inhibitor 1)
- ANXA2 (annexin A2)
- KRT19 (keratin 19)
- DSG2 (desmoglein 2)
- CSTB (cystatin B)
- AHNAK (AHNAK nucleoprotein)
- EPCAM (epithelial cell adhesion molecule)
- MSMO1 (methylsterol monooxygenase 1)
- IFITM3 (interferon induced transmembrane protein 3)
- IFIT2 (interferon induced protein with tetratricopeptide repeats 2)
- CCND1 (cyclin D1)
- POTEF (POTE ankyrin domain family member F)
- VGLL3 (vestigial like family member 3)
- TXNIP (thioredoxin interacting protein)
- IFI6 (interferon alpha inducible protein 6)
- TNFRSF21 (TNF receptor superfamily member 21)
- TAX1BP1 (Tax1 binding protein 1)
- CALM2 (calmodulin 2)
- HSP90AA1 (heat shock protein 90 alpha family class A member 1)
- CAPN2 (calpain 2)
- LGALS1 (galectin 1)
- PARP14 (poly(ADP-ribose) polymerase family member 14)
- EGFR (epidermal growth factor receptor)
- RNF19A (ring finger protein 19A, RBR E3 ubiquitin protein ligase)
- RPS27 (ribosomal protein S27)
- SOX4 (SRY-box transcription factor 4)
- SEMA3A (semaphorin 3A)
- VIM (vimentin)
- STEAP4 (STEAP4 metalloreductase)
- CD2AP (CD2 associated protein)
- LOC112694756 (uncharaterized LOC112694756)
- MX1 (MX dynamin like GTPase 1)
- F3 (coagulation factor III, tissue factor)
- BZW1 (basic leucine zipper and W2 domains 1)
- STAT1 (signal transducer and activator of transcription 1)
- FTL (ferritin light chain)
- TPM4 (tropomyosin 4)
- YBX1 (Y-box binding protein 1)
- MX2 (MX dynamin like GTPase 2)
- HIF1A (hypoxia inducible factor 1 subunit alpha)
- CALM1 (calmodulin 1)
- TFPI2 (tissue factor pathway inhibitor 2)
- RALGPS2 (Ral GEF with PH domain and SH3 binding motif 2)
- SP100 (SP100 nuclear body protein)
- DDX60 (DExD/H-box helicase 60)
- SVIL (supervillin)
- KPNB1 (karyopherin subunit beta 1)
- TACSTD2 (tumor associated calcium signal transducer 2)
- ATP2B4 (ATPase plasma membrane Ca2+ transporting 4)
- SQSTM1 (sequestosome 1)
- MAP4K3 (mitogen-activated protein kinase kinase kinase kinase 3)
- CAVIN1 (caveolae associated protein 1)
- MACC1 (MET transcriptional regulator MACC1)
- NR3C2 (nuclear receptor subfamily 3 group C member 2)
- SYT1 (synaptotagmin 1)
- ITGB1 (integrin subunit beta 1)
- ERC2 (ELKS/RAB6-interacting/CAST family member 2)
- NRP1 (neuropilin 1)
- CTSS (cathepsin S)
- ARF1 (ARF GTPase 1)
- ZBTB20 (zinc finger and BTB domain containing 20)
- IFIT1 (interferon induced protein with tetratricopeptide repeats 1)
- RAB27B (RAB27B, member RAS oncogene family)
- CD55 (CD55 molecule (Cromer blood group))
- ERBIN (erbb2 interacting protein)
- SQLE (squalene epoxidase)
- KCNQ5 (potassium voltage-gated channel subfamily Q member 5)
- BTG1 (BTG anti-proliferation factor 1)
- RRBP1 (ribosome binding protein 1)
- DPP4 (dipeptidyl peptidase 4)
- BHLHE40 (basic helix-loop-helix family member e40)
- RPL30 (ribosomal protein L30)
- SEMA3C (semaphorin 3C)
- RPL12 (ribosomal protein L12)
- S100A11 (S100 calcium binding protein A11)
- MAL2 (mal, T cell differentiation protein 2)
- PGBD5 (piggyBac transposable element derived 5)
- ASPH (aspartate beta-hydroxylase)
